# ACH

Organism: Homo sapiens
Source: PTMsigDB
Category: sites that change under a treatment, curated by PhosphoSitePlus

Proteins with sites that go up (3):
- CALD1 (caldesmon 1): S789 up; PMID 10712263, 10751321
- MAPK1 (mitogen-activated protein kinase 1): T185 up; Y187 up; PMID 10712263, 10751321, 17525129
- MAPK3 (mitogen-activated protein kinase 3): T202 up; Y204 up; PMID 10712263, 10751321, 17525129
